Silenced gene: ZNF250
Species: Homo sapiens
Database: CM4AI KOLF21J CRISPRi Gene Perturbation Atlas, Harmonizome

Up-regulated genes (224):
KRT81, C9orf50, LACTBL1, EZHIP, KLHL10, C11orf86, ADH1A, CLEC20A, PALM2AKAP2, FIZ1, MYH3, BSND, HPGDS, HDC, NSUN7, SP5, DHRSX, HIGD1C, CNGB1, IRX4, ARHGEF33, ERVW-1, KCNMB1, SH2D4B, CCN5,
THTPA, KCNN4, LRRC25, OR2A5, TCF23, GLUD2, EEF1AKMT2, TK1, MC1R, CSNK2A3, NWD2, MAPRE3, SPMAP2, CLDN9, ADRA2A, RGS8, KCNA6, SPATA31G1, ELK3, DLEU7, ENTPD8, DLK2, OTUD6B, GDF6, CXCL11,
H2BC1, FAM186A, PAG1, ARSF, ARL9, AGXT2, HTR3E, TMPRSS7, TRIM29, CRYGA, ROPN1L, EGR3, PLXNB2, CIMIP6, FBXO3, SPEM1, FAM180B, ITGB2, MYOZ2, MYOM3, ANAPC11, HES2, CCDC187, SKA3, C10orf90,
AMN, FAM181B, KL, SMURF1, MEP1B, MGARP, ATRNL1, PLGLB1, GP1BB, OPRM1, CHRNB2, SOX18, CTSS, LOC122526780, ZNF471, BMP3, GCOM1, CCDC190, LOC124903372, PHOX2A, PCDHB4, BFSP2, MIA2, TJAP1, TREM2,
AMER2, BHLHA15, SMOC1, LGALS4, RTBDN, DNAJC9, PMP2, DMGDH, COXFA4L2, TNFSF10, FBXO40, TOMM20L, DPP10, CGGBP1, CTSO, SLCO1B1, SLC9C2, CCDC9B, FAM90A1, PTGIR, HCRT, HACD2, HSD17B13, C17orf114, ZNF575,
DMBX1, ADGB, TRIM31, CELA1, ADRA2C, HSD3B2, FPR2, FZD1, ZNF775, HLA-DQA2, UNC13C, GSG1, CLDN5, SEMA3A, FAM153A, SPMIP11, ASPA, METTL23, FAIM2, LRRC4B, GGT5, ASB12, DOK7, LILRA6, SALL3,
FGFBP1, C22orf31, VENTX, KISS1R, NDN, ANKK1, TBC1D28, SH3TC1, DERPC, MYOCOS, OVGP1, KCNU1, OGFOD3, FGD2, EPGN, RIMBP2, CTSV, GJA3, PXK, SLC28A3, ZNF503, PATE2, PTH, CFI, PTPRC,
SFXN3, TMEM8B, DNAI7, MEGF10-DT, ANKRD35, LOC124902436, RNF113B, ECM1, COL20A1, MAGEA3, FOLR1, PLA2G12B, GAPDHS, FAM221B, HSPB9, SMIM41, RPP38, HTR3C, TAS2R60, GOLGA8N, MECOM, CYP19A1, SSTR5, NKPD1, LNPK,
NRSN1, UBE2H, CHKA, ZNF93, TUSC1, B3GNT9, NUTM2B, KANK4, RNF183, TTC39C, DLX3, HKDC1, CXCL16, TMC8, IL37, RAB3GAP1, CFAP97D2, GOLGA6B, NDST4, SIX3, MPPED1, ZNF638, HBG2, NFAM1
